Organism: Homo sapiens
Source: Enrichr library Sciplex Drug Perturbation Signatures 2025
Set type: genes differentially expressed after treatment with a drug or compound
Resource: https://jaspar.elixir.no/

Up-regulated or higher (499):
KDELR2, PSMF1, MBD4, NRCAM, NUP88, TMEM135, SCGB1D1, NDUFS1, SLC35F3, EGFR, DRAP1, CUEDC1, MUSK, CASK, TMEM120B, LHFPL2, MYOF, TASOR2, EFNA5, AKR1C2, APP, PRKDC, UBQLN1, CD44, ARHGAP35,
HCFC1, RRP1B, GOLPH3, KMT2C, B3GAT3, BRD4, IKBIP, LMNB2, SLC38A10, TRAPPC9, MYEOV, CDKL5, LMAN2, NAPEPLD, CSTPP1, NPM1, DHCR7, USP47, EXOC6B, ADAR, SNX4, CLIP2, PLOD2, USP22, PLEKHA8,
NQO1, GSTCD, SETBP1, MLXIP, FDFT1, WWOX, RAPH1, CHORDC1, GPX2, LITAF, SLC6A6, OSBPL3, ZNF654, TGFB1, PTPN11, TCERG1, S100A6, SLC2A6, SRC, EPHX1, ALDH3A1, UGDH, PACS1, PLS3, ALDH1A1,
PCSK5, SH3KBP1, CLPTM1, SNX3, CEACAM6, EPB41, HEATR1, KRT8, BBLN, ATG7, SRPK2, ARID2, MTBP, MAP4, NEBL, TUSC3, TACC2, ABCC1, SOX9, PKM, SQLE, GIGYF2, MSH3, ATP6V0A1, PIAS2,
OLA1, RNFT2, DHDDS, BMPR2, SLC25A2, HELZ, BICDL1, MTMR1, BSG, NR6A1, IGF2BP1, CAMK2G, ECT2, USP49, SMYD3, UCHL1, H2AZ1, BAG1, HLA-E, CAPN2, CCT7, PLPP1, DNAJA1, NACC2, SSH1,
VDAC2, AUP1, NVL, PPP1CA, TLE1, ANXA1, FBXL20, PKP4, NAA25, ACACB, HDGF, NUP35, DLG1, MYO1E, PFN1, NAV3, GNAQ, RARB, RTN3, AKR1C1, BAZ2B, ABHD12, DAPK1, PPP1R14B, CGGBP1,
TMEM260, TLE5, CASP8AP2, CAMK2N1, PTBP2, NUP42, SS18L1, LRP6, CRK, NF1, LPP, YARS1, MRPL12, SFXN5, ARHGAP32, KIAA1671, TAF3, FTL, TEX10, SRSF11, UBASH3B, ATP6V0D1, ENO1, GTF3C1, KRT19,
PA2G4, SLC5A3, PNO1, SH3BP5, PHGDH, TTC7A, S100A4, MRPL30, SPIDR, ACTN4, DIP2B, SOS1, AIFM1, ZNF248, TNPO3, PTGR1, RPS4X, GSPT1, NUP98, TPM4, TMPRSS4, RALGAPA1, DFFA, SLC22A23, TIMP1,
TAX1BP1, FOXK2, CTSL, PRELID1, DLGAP3, EDA, DOCK4, TLN1, EP400, TRIML2, ZBTB7A, TBC1D5, C2CD2, ZNF292, SIPA1L1, CCDC138, MAGT1, ALG1, HIF1A, ATP1A4, DLGAP4, MYO10, SCD, CLNS1A, CHAF1A,
SRPK1, CRLF3, MAP3K13, CYRIB, TNFSF15, SLC25A21, ZNF609, SQSTM1, CCND3, FBXO46, OAZ2, ZC3H7B, GLIS3, AP2B1, CFAP44, POLR2L, ELOF1, SOS2, FNBP1L, OS9, NT5C2, CNNM2, RC3H1, PWWP2A, KTN1,
NSD1, UBR3, EIF3J, NUP155, CTSD, TTC13, WDR62, HUWE1, LURAP1L, CCDC88A, GCNT2, EGLN1, FDPS, MORC2, KIF3B, MIER3, COL26A1, CD2AP, ZYG11B, MASTL, NCOA1, SIL1, PLXNB2, ZBED4, NARS2,
CFH, GULP1, CPNE4, S100A10, GRAMD1B, ARHGEF3, CALM1, HMOX1, DDX46, ATP11B, ZDHHC20, ANKLE2, G6PC3, ABTB2, RAB33B, GTF2IRD1, CRTAP, PDE7B, LAMC1, ECI1, DST, RUVBL1, B4GALT5, TLK2, SMC6,
VCL, ZER1, ARF3, HMGXB3, ASAP1, PPIP5K2, SLC11A2, KIF5B, TLR6, SMC4, SPG7, HCFC1R1, ZBTB38, NPPC, SREBF1, CUL4B, CUL3, POGZ, UTP20, TRAPPC1, MAP2K4, EMP3, RABGAP1, FTO, ARHGAP5,
CBFA2T2, SYNGR2, CELF1, CENPB, SNW1, GLB1, HDAC4, UBE2R2, EIF4G3, IQGAP2, NGLY1, SANBR, TMTC2, ZNF407, CADM2, SLC38A12, SNAP29, THSD7A, MAD1L1, STK39, ARMH3, NTS, TXNRD1, LAPTM4A, GPR75-ASB3,
ATXN2, CLN6, RBM15, SNRPD2, DNAJC1, MCPH1, TET1, SYNJ2, DHX8, EIF2AK4, WAPL, FANCI, TRIM28, MFGE8, ABTB3, MTA3, MACF1, POLA1, PSPH, AFG2A, STX12, H2AC6, TCAIM, UTP4, LYPLA1,
NUP153, USP33, GOLGA2, IRF2BP2, POLR2J3, BAG2, GDE1, AAK1, RBFOX3, COL4A4, PAQR5, ZCCHC7, RPN1, QKI, SKA2, NRIP1, AFF1, UBA52, KIF1B, CKAP4, RPS29, RDH11, AKR1C3, UBN1, PITPNC1,
KIF18B, CEP350, CD81, SEPTIN7, GNG12, NCLN, TSKU, RUFY2, GNPDA1, VTI1A, CENPP, MPP3, CHPT1, GUCY1A2, PCLO, SMARCA1, NBAS, TCF7L2, GFOD1, EIF3H, CHDH, GPATCH8, MDM4, PRXL2A, PTPRM,
SLC2A13, NPAS2, PPP1R12A, WDR44, PTPRS, ASXL2, WDR35, TNPO1, SMG1, NOD1, GLI2, ALS2, ABCG2, TBC1D14, STRBP, AFF4, PROC, ITFG1, CYB561A3, RPS21, BPTF, NRF1, DAG1, EIF3L, BAD,
SLC38A2, PRPF3, RBM47, TRIM16, SELENOI, PPP2R2C, FAM168A, PICALM, HLCS, PALS1, CALD1, MBNL1, RAB6A, ZNF318, POLA2, EXOC3, DPY19L4, ARHGAP18, CTPS1, CPM, EIPR1, ACLY, PUM1, TRIP12, AOPEP,
SYT1, AMBRA1, MYO18A, BCAR3, CEBPD, AKR1B10, RAD51B, AGO3, GALM, CTNNA3, FCHO2, GINM1, DCUN1D4, RECK, ABCC2, XRCC6, ILF3, AFTPH, AKR1B1, UBE3B, VASP, ANXA2, GPRC5A, PLCE1

Down-regulated or lower (500):
RBBP4, DOCK5, ANO10, SLA2, ANTXR1, SRRM2, POTEF, TRA2A, PDIA5, EEF1D, RRP12, TUBA1B, ARHGEF28, EXT1, PRKRA, PTP4A1, CCNYL1, DSG2, CCDC91, SRRM1, CSGALNACT1, RBM39, ARHGAP26, PPP1R9A, AK1,
TYW1, CACNA1D, ADAMTS10, ZCCHC8, PHC3, WDR43, FMNL2, KYNU, PSMB2, GATAD2A, RNF19A, USP34, ARTN, EML4, EPB41L1, ACBD6, WWC1, AVPI1, CHSY1, ZNF652, CDK6, RORA, RACK1, CSTF3, SHTN1,
SRP54, EEF2K, PITPNA, FBXL17, OGA, GALNT10, ZBTB20, ALCAM, IGFBP3, NIN, CDC42SE2, SNAP25, NETO2, PRPF40B, DSCAM, LGALS3BP, RAB1A, RRBP1, MAML3, ST6GAL2, KLHL24, SCARB1, TNRC6A, LIMCH1, MAPK6,
SLC20A2, GON4L, JADE1, RAP1B, RPS19, HOMER2, SEPTIN9, KRT18, RPL4, SIRT2, PRKAG2, FGG, PMEPA1, ACBD3, CAMK1D, RAB21, TRMU, DDX56, ANXA8L1, NNMT, NRP1, RPS15, LAMB1, ACVR1B, ATP13A1,
CNTNAP3B, KAT6B, SCMH1, RPL19, SHLD1, EXOC4, IGFBP4, MUC5B, RHOF, DIAPH2, KDM5A, TBL1XR1, LPGAT1, PHTF1, VSIG10, COA1, MMAB, CDK19, AGR2, RALGAPA2, PLCL2, NDFIP1, ATP5F1B, PDXK, FUBP3,
ZNF146, TRIO, SKP1, RDX, BICC1, DERA, MORF4L1, CLDN2, LONRF2, TMEM87A, RIN2, ARHGAP12, USP25, PHF21A, CTBP2, TAOK3, TMOD3, CD38, CA12, MYO5C, NBEA, GLG1, HDGFL3, CANX, PSMD11,
RPS6KB1, TMSB10, PTPN9, RPS17, RASA2, ASH1L, MKI67, TAOK1, MAP1B, ACTR2, RBBP8, SPIRE1, CCND1, ECE1, MACROD2, TRERF1, PHACTR4, DENND4C, PAWR, FKBP10, UBL4A, PPP2R2A, YAP1, SFMBT2, TAF15,
VPS4B, PDIA3, STAT6, ZNF346, ARRB1, DMXL2, MBOAT7, MED13, PRKAA2, TFPI, LRRC58, SETD7, MSI2, ACAP2, GRAMD1A, CSNK2A2, MTHFD1L, SAMD4B, SLC7A5, ACOD1, TNS4, KMT5B, CCT4, MRTFA, ZSWIM6,
VIM, ARHGAP21, ANXA13, NINL, CHD6, LANCL1, STIP1, COG5, SLC12A2, P3H2, RHOBTB1, SMIM44, SH3D19, PRKCA, ARHGAP42, ESF1, RNF4, PHKB, FOXO1, MRPL13, NFAT5, RBPMS, PAPPA, LUC7L, LRMDA,
HDLBP, CNKSR2, AHNAK, ADAM9, DPP8, IQGAP1, TNFRSF10D, ATP5MC2, GCNT3, GOLGA4, IGF1R, RUSC2, CAAP1, HNRNPC, CP, SIRT1, KIAA1549, TBK1, FNBP4, RCN1, EDN1, AKT3, C5, TXN2, RLF,
SPRED1, MAST4, VCAN, NR1D2, GAPDH, DSCAML1, MLPH, CEP170, CMTM4, STIM2, PKD1, MED13L, CD55, MCM8, MLLT3, ATP2A2, AXL, TENT2, YIPF4, IPO9, POLR2A, CLIP1, CUL5, LGALS12, TBC1D22A,
ZC3H3, LGR4, RAI1, PTEN, GPC6, KIF13B, BICD1, ANKRD27, MECP2, TBC1D2, BIRC6, PDE10A, CDC42BPB, ANKRD17, RAB18, SYNCRIP, PLEKHH2, PLD5, FNBP1, SPAG9, STT3B, CDK13, ZFAND3, RHPN2, MGLL,
MYO6, PLA2R1, ST8SIA4, LARP4B, CPLANE1, TXLNG, NCOA2, PIGB, TAGLN2, CREB3L2, DCAF6, BLTP1, TUBA1C, SMURF2, DNM2, PDCD6IP, RPSA, GPR135, PPA2, HNRNPR, HSPD1, UBE2O, TMEM117, PDE3A, USP32,
MON2, CERS6, GPCPD1, ARHGAP44, VPS13C, SET, PATJ, RNF38, MUC5AC, KPNB1, FBXL2, COG7, MKLN1, SREBF2, NBEAL1, BCAS3, NAP1L4, TOM1L1, MCU, HSP90AA1, SLC30A5, CATSPERB, ARID4B, FBXO17, OSBPL9,
NTRK3, WWTR1, ANO6, WASHC4, SETD5, RPS16, SLC6A4, CYP24A1, ATP2B1, KANSL1, FBL, SHANK2, GSR, FNDC3B, SBF2, SMARCC1, SLC38A1, COL4A5, ASCC3, PLEKHA5, ACER3, SKIL, SLC9A7, SLC4A4, EXOSC5,
UBE2E1, ENOSF1, PRRC2C, PDE4D, LMNA, TUT4, QTMAN, SYNE1, AKAP13, ATP8B1, CFLAR, KLF12, DEPDC1B, KRT81, NKTR, ANKRD30A, AHNAK2, FOSL1, PTCD3, CHD1, TRAM1, GOLGB1, SRSF10, ETNK1, DYNC1LI2,
RANBP17, NECTIN2, NOL11, EPS8, STK24, RPS8, CPT1A, KIAA0232, PLEKHA6, SLC22A3, RPL30, KSR1, HIPK2, PCM1, GGNBP2, ZZEF1, BMPR1A, CRIM1, SEMA3C, ITGB1, HACD1, GFPT1, CTDSPL, TALDO1, SMAD2,
SLC16A4, C1RL, CTNNA1, SRGAP1, CORO2A, THSD4, PLAUR, FN1, VPS54, HIPK3, NR2F2, ALDH3B1, TTC28, RPL37A, TOP2A, DOCK1, CREBBP, PLCB4, LRPPRC, PLCH1, AGAP1, ABCC3, PSD3, ITGA3, METTL16,
MTUS1, PCED1B, CNTN1, RALA, ARHGAP17, DOP1B, PXMP2, KDELR1, PHF20, TK1, RNF34, HERC4, UBA6, INO80D, CCNK, BMPR1B, ATRX, ATXN3, TBC1D8, TTC9C, XRN2, SLC7A11, TMEM245, TPT1, CCDC92,
SF3B1, DHRS3, SUZ12, EPN2, URI1, ANXA4, ESCO1, PTK2, ZMYM2, SETX, TMEM165, ZFAND6, RPL3, P4HB, PCDH9, LRCH3, CEP112, IPO7, NUP214, DARS1, DCAF10, RPL28, HADHA, CSDE1, LCOR

Gene list: A549 OFLOXACIN 10UM 24H
